Organism: Homo sapiens
Source: Enrichr library L1000 Kinase and GPCR Perturbations
Set type: genes differentially expressed after knockdown, knockout, mutation or overexpression of the named gene
Resource: https://clue.io/

Up-regulated or higher (300):
KRT38 GPR75 FOXL1 NYX KIF25-AS1 H3-4 TMF1 ISOC1 SLC2A4 TBX1 HIF3A CNGB1 BRD7P3 RBP3 CFAP44 CDH20 OR10C1 CHRNG NEUROG3 FSCN2 DAGLA MAML3 DBF4B SPIN2A RGS6
PLCB3 LOC1720 LINC02249 MYO7B ZNF614 DOT1L KEAP1 DKC1 GIPR NKX2-5 HYDIN GHSR ADRA1A ZNF391 IFNA6 SLC26A1 GDNF FBXW10B SHBG RASAL2 LPAR2 TREH ADRB1 FRMPD1 VHL
PISD ELSPBP1 P2RX3 NCLN DOHH GATA2 GOLIM4 MGAT5 CFAP410 ELP6 C22orf31 ADGB SLC6A7 ANKMY1 HPCAL4 LOC220077 CDH3 H4C1 C5AR2 AVPR1A RXFP3 CACNA1C GPR68 GPR162 ASMTL-AS1
ANKRD36BP2 KSR1 ABL2 DRD4 KCNC3 PDX1 CNOT4 KCNJ5 WRNIP1 TTLL5 PPY2P LOC57399 FBXL18 ZNF335 OR11A1 UBC PPIAL4A CACNG3 VWA7 OR3A2 KIF25 AGAP2 LOC282997 APC2 CPVL
LOC100287483 NACA RGR SCN2B ZNF771 SLC25A22 CUL7 NUDT7 RPS6KB1 GRINA RBM34 ZFTRAF1 HEXA-AS1 SLC18A3 SNRNP200 CHRNB1 RPL9 SLC9A3 CABP5 NDUFAF5 CELA2B COQ8B UCP3 OR2B6 PTH
URB2 PAX3 DCLK2 AGR2 LOC100130741 GNL3LP1 TLL2 CCDC40 FGF22 MTOR OCM2 S1PR2 TRMT44 RTEL1 IFNA8 CDKL1 SLC12A4 YOD1 REL PRKAG2 PPP1R37 KCNJ4 PCDHA5 HOXD9 CPLANE2
ATP6V1H RAVER2 GRK1 MLL4 GNAO1 CASS4 PNLIP LCAT DLGAP1 ZNF471 MAFB CNTNAP3B FETUB CCAR2 H2BC11 JAK3 ACKR5 LOC100131510 CELA2A TAS2R14 WIF1 ZNF355P MOS HCRTR1 IRF2BP1
LFNG SNX13 MYH15 BORCS8 CRHR1 RPL7 MAP2K7 HTR7 ZC3H7B GEMIN7 YME1L1 SLC6A6 RGS12 CHD5 OSGEP CACNG5 KLHL1 L3MBTL1 DTNB CPLX2 PRRG2 MGAT3 KRTAP4-7 CCN2 BCL2
LPAL2 RAB11FIP1 HES2 SARDH GNL3L AVPR2 MLNR KCNQ4 NTN3 MGC2889 ZNF384 OR7C1 TUBB7P DOCK6 PCNX2 APC FFAR3 FOXD3 MKRN7P NUP54 CDKL5 MED12 SPI1 CDK13 NPHP4
CFAP46 CHRNB3 LOC100131298 RAP1GAP ZNF235 GNAT1 LAMA1 GLP1R LCOR SIGLEC8 KRT85 ERC2-IT1 CSTA RPA4 GNRH2 PDE4A ZNF224 KRT36 EDA VEZT PRKCB GLRA1 P2RX2 N4BP2L2-IT2 ADAMTS7
AMH LY6G6E PITX3 POU2F2 PXDN TAS2R13 ZNF41 ADAMTS20 DUSP21 NFKBIL1 IDUA PSD PGM5 TLE6 CFAP43 PRKD3 PNLIPRP2 CDY1 WDR55 PTPRS OPRD1 HDHD5 ASMT THRA CCT8L2
SSTR1 TAOK2 EIF2B5 PRKDC FLJ11292 KRT35 CLN6 DLGAP2 SLC16A8 CRX ANKS1B SYT5 OR7A10 NR5A1 PCDHA10 ASCL3 H4C7 RPS28 BOK DOC2A GPR157 GRIN1 ADCK2 CLDN17 ADGRE1

Down-regulated or lower (300):
PPARA, NEB, KIFBP, APOBEC3G, FKBP4, MCPH1, INPP5K, TBC1D22A, IRF4, PDHB, ADAMTS2, PTPN21, DISC1, HOXA2, ERAP1, LINC00312, EGFL6, PCDHGA9, ZCWPW1, DIABLO, SOX30, CILK1, PRM1, TMEM127, TRAP1,
TRPM3, FOXN1, GUCA1B, KRTAP5-9, AUNIP, KDM4D, TUBB3, PDHA1, XRCC6, EIF1, MVK, FAM114A2, SLC5A7, SLC15A1, WIPI2, CYLC1, PYGL, SMARCE1, APBA1, MPI, TUBG2, ANGPT4, OR2S2, TGFBR1, MBTPS2,
ELP4, ZNF287, FAM149B1, PKD2L2, MAP7D3, XKR8, KRTAP5-8, TNP1, MEG3, GTF3C2, UBE2L3, TAGLN, ME2, CTAGE1, FOXRED2, FLAD1, HSDL2, SGCD, ZNRF4, HDAC6, TCP11L1, ADAM5, MLH3, STX2, RPS24,
AKAP10, ANAPC13, IL21, MLH1, DRG1, AP4S1, ABCD4, THTPA, FAM153A, SAMD4A, RPL19, KDM5B, RRP8, COQ6, CGGBP1, POLDIP3, SLC35D2, R3HDM2, LCMT1, RPS3, CUEDC2, PDE1C, IFNA21, HTR1D, ZNF747,
WAPL, GOSR2, FRMD8, GID4, CEP112, ULK2, NEK9, NUP37, AGPAT1, ACO1, CBLB, DNAJB12, IFNA7, THOC5, SLC35F6, NHERF4, HTR6, SNTB2, CAVIN3, BBS7, KANSL3, MED7, PAX9, JMJD6, IGHG1,
ACSBG2, HRH3, JPT2, BBS1, ZNF174, GAS2L1, RABL3, H3-3B, RPAIN, CDC25C, TRMO, ATP6V1D, DESI1, COPA, SSBP1, SPG7, CDC14A, NFIL3, UBE2D2, IL5RA, MAGEH1, ADAM20, AURKA, PAOX, COLQ,
LIMD1, TINF2, GABRR2, HOXB3, AKAP4, LRAT, CHRDL1, SLC12A3, PRKAB1, SLC22A14, PSORS1C1, AVPR1B, PPP4C, HMGXB3, LDHC, FH, PRAMEF11, FAM204A, IREB2, PHF8, MCM9, ZSWIM1, ALLC, CCIN, PEG10,
ZMYM1, CYP2A7P1, BTRC, C1orf21, C1orf159, FOXO3, STAM2, PCYT1B, ZFP64, MEAK7, ITSN1, BLMH, ATMIN, RPLP1, CDC25B, STRADA, PPP2R1B, TFG, RND3, CNTN5, MAP2K4, CLDN11, HOXC5, PIWIL1, IDI2-AS1,
HACD3, TULP2, ARMC8, TRBV10-2, EMC9, RPSA, PXMP4, PRKACA, MTHFR, BABAM2, NHEJ1, DUS2, CSTF1, FGB, OGFOD2, PRODH2, TNR, FBXL5, POM121L2, PPP3CB, UBOX5, TUBA1A, CD44, RMND5B, ADGRE3,
OR7E156P, SP2, RPS6, PCDHA2, PRY, AMHR2, FHL2, COPS6, TSG101, FAM66D, TEX261, FGF6, PADI1, MOSPD2, VAMP4, H4C6, ODF1, HFE, ANXA7, NUP88, RECK, NKAIN1, LDHAL6B, EIF4EBP2, BLVRA,
CATSPERG, VPS33A, CUTC, CHMP2B, CAV3, LYZL6, ACRV1, SPTLC2, EXOC3, LRRC75B, RIOK2, AHI1, DNAJA4, MCF2, CCSER2, ERCC4, MYOZ3, CSDC2, LIME1, SHPK, ST7L, PRDM5, PSMC2, COX10, LGALS1,
ENPP4, EFCAB11, RHEB, IL22, KLRG1, CTAGE9, CEP85, MTMR8, LYPLA2P1, ZCCHC4, SLC44A1, FNTB, ZNF764, DDX28, OAZ3, TMEM50A, SH2D1A, SMARCAL1, SFT2D2, TRAF6, RASSF7, DPYSL4, ZDHHC6, NIPSNAP1, SPART

Gene set: PRKACA knockdown 96h HA1E
